Organism: Homo sapiens
Source: CM4AI KOLF21J CRISPRi Gene Perturbation Atlas, Harmonizome

Up-regulated genes (230):
TPH1, WNT4, SLC26A4, CMTM5, MUC17, NXNL1, CTXN3, OGFOD1, FAM240B, WDFY3, EGR4, SYTL4, COL17A1, CHRNA6, MORC1, VTN, KCNK9, CEACAM20, HKDC1, HLA-DPA1, OLFM4, SLC9A5, MOS, HNF1B, TRNT1,
ZC3H11C, CFAP65, FABP12, VWA5B2, ADRA1B, TERB1, GDPD3, CDKN2C, OSBPL1A, SMCR8, NIM1K, CXCL11, NPIPA5, ZDHHC5, MUCL3, PSIP1, SELPLG, C21orf140, TMA7B, TMPPE, BICC1, PPEF2, MMEL1, VMO1, PRH2,
ARX, CAPSL, PTH1R, GPX6, AQP8, SERPINA6, POTEF, LVRN, HUS1B, B3GNT8, LCN12, HSD17B13, RRM2B, SERPINB7, CES3, ESPL1, PRSS21, RND1, GNAT3, TCF21, SLC17A1, LRRK1, CHRFAM7A, MAFB, BSPH1,
OR5B2, ARL2BP, STRC, FAIM2, COL4A5, ZBTB16, KRTAP5-2, SLC22A8, KNG1, PRMT2IP, MAEL, FRK, NEU4, KAZN, L2HGDH, TENT5D, CFAP126, OR13G1, TSSK4, TEX26, DLK2, A1BG, FAM153A, ALDOB, CD274,
KHDC1L, PEBP1, GCM1, HES3, MEIS1, CCL15, TRPC7, WDFY4, ARRDC5, MBTPS1, OR51L1, USH2A, OR2A14, HNRNPK, OR10AG1, CCDC17, EXOC3, SPOCK1, DEXI, MT1M, KIF4B, PRSS38, DPRX, CALM1, ORAI2,
DUSP29, OLAH, ZNF423, CSTL1, F7, IFIT1B, PRR22, IFNAR2, SAMD9, CDO1, CCNL1, TPPP3, GMFG, ANGPTL8, TCEA1, KLF2, ZG16, IGFL2, SIDT1, BDKRB1, SPDYE2B, GPR101, PIN1, INCENP, FAM228A,
NKX6-1, HPGDS, GPR37L1, IL6, MORN5, TMEM72, LRRK2, NF1, LZTFL1, PYHIN1, PSG9, UBE2NL, TRIM22, CPNE6, ABCA10, PEAR1, REP15, DDX4, SDSL, LMOD2, KLK6, LHCGR, H2BC1, PRG4, TUBB8,
OR52E5, ONECUT3, CTSW, GUCA1C, HRH1, CASQ2, SLC12A3, LEUTX, SERF1A, APOH, GUCY2F, FAM9C, LILRB3, SPMAP2L, PCDHGB4, SCN2B, FAM81B, LETMD1, RPL13A, POTEJ, TRIM4, CDHR5, SLC2A3, SCGB1A1, CATSPER1,
ZNF648, PAPOLB, APOL6, ANXA13, FOXN4, GIPC3, MYOZ1, TUBB1, C1orf210, CCDC27, IDI2, HK3, PDCL2, CFAP45, SCNN1D, KCNA5, GSTA3, MT1X, RHAG, GOLT1B, ATP5F1E, PITX2, SPATA22, PTK6, TMEM89,
NEURL2, TOR4A, FGFBP2, GALNT5, VTCN1

Silenced gene: MYO19
